Organism: Homo sapiens
Source: Enrichr library LINCS L1000 Chem Pert
Set type: genes differentially expressed after treatment with a drug or compound
Resource: https://clue.io/

Up-regulated or higher (34):
ENDOU, NCKAP1, IL17RC, CACNB1, OR1D2, ZYX, CAPG, MRPL24, NUDT21, ATG3, ALDH1A2, NPAT, TADA3, PKLR, SMC4, ZNF787, PLP2, PGRMC1, ZSCAN32, NPAS1, MAPRE3, HTR3A, LONP2, RPL12, ZSCAN16,
IDUA, ITPR2, MAP2K2, ADRB3, ZZEF1, CHL1, ZSCAN12, FOXG1, IL6ST

Down-regulated or lower (44):
- ABCC5 (ATP binding cassette subfamily C member 5)
- AICDA (activation induced cytidine deaminase)
- AKR1C1 (aldo-keto reductase family 1 member C1)
- ANAPC5 (anaphase promoting complex subunit 5)
- ANP32A (acidic nuclear phosphoprotein 32 family member A)
- APBB2 (amyloid beta precursor protein binding family B member 2)
- AQP7 (aquaporin 7)
- ARHGAP28 (Rho GTPase activating protein 28)
- BAX (BCL2 associated X, apoptosis regulator)
- BCL7A (BAF chromatin remodeling complex subunit BCL7A)
- BRD4 (bromodomain containing 4)
- C3 (complement C3)
- CA9 (carbonic anhydrase 9)
- CACFD1 (calcium channel flower domain containing 1)
- CD28 (CD28 molecule)
- CDC42EP4 (CDC42 effector protein 4)
- CELSR3 (cadherin EGF LAG seven-pass G-type receptor 3)
- CEP85 (centrosomal protein 85)
- CHP2 (calcineurin like EF-hand protein 2)
- CLCN3 (Cl-/H+ antiporter 3)
- CLDN7 (claudin 7)
- CNOT7 (CCR4-NOT transcription complex subunit 7)
- CNOT8 (CCR4-NOT transcription complex subunit 8)
- COL4A3 (collagen type IV alpha 3 chain)
- CRLF1 (cytokine receptor like factor 1)
- DBH (dopamine beta-hydroxylase)
- DNAH3 (dynein axonemal heavy chain 3)
- GCAT (glycine C-acetyltransferase)
- GET1 (guided entry of tail-anchored proteins factor 1)
- GULP1 (GULP PTB domain containing engulfment adaptor 1)
- HAB1
- HADH (hydroxyacyl-CoA dehydrogenase)
- HUS1 (HUS1 checkpoint clamp component)
- ICAM1 (intercellular adhesion molecule 1)
- IER3IP1 (immediate early response 3 interacting protein 1)
- IFI44L (interferon induced protein 44 like)
- KIF18B (kinesin family member 18B)
- KXD1 (KxDL motif containing 1)
- PPFIBP2 (PPFIB scaffold protein 2)
- PSMD9 (proteasome 26S subunit, non-ATPase 9)
- RFC2 (replication factor C subunit 2)
- SPDL1 (spindle apparatus coiled-coil protein 1)
- TBC1D31 (TBC1 domain family member 31)
- XBP1 (X-box binding protein 1)

Gene set: CPC007 HA1E 24H-12k-516s-10.0
